Organism: Homo sapiens
Source: Harmonizome dataset LINCS L1000 CMAP CRISPR Knockout Consensus Signatures
Set type: gene perturbation
Association: gene-gene associations by differential expression of gene A following perturbation of gene B
Measurement: gene expression by L1000 assay

Increased expression (249):
CASP10, AGR2, AKR1B10, S100P, TNFAIP2, PCCB, HPGD, TFPI, MAP7, USP7, NR3C1, ALCAM, TSPAN8, F2R, IL13RA2, CCNB1, PLEKHF2, POU2AF1, QPCT, TGFBR2, CST3, KLF4, AKR1C3, CPVL, ADAMDEC1,
MTMR11, MCUB, PRR7, AMIGO2, METRN, KRT20, TFF1, SNCA, ABCG2, SI, CYBRD1, MS4A6A, ABCC5, TPD52, HOPX, DNASE2, PDGFRA, CD9, KRT19, BEX3, GATA3, EMP3, HACD1, DPYSL3, DUOX2,
F12, F13A1, DALRD3, TNFRSF17, UGT2B15, CLCA1, NUP85, ALDH1A2, HMGCS2, ACOT9, SLC44A4, CLDN1, HSD17B6, MYO1D, DPYSL2, BLVRB, MOXD1, SPAG4, DACH1, TM4SF20, C1R, NFATC4, LTBP2, BLNK, ZNF217,
SULT1A1, SLIT2, MMRN1, ARHGAP6, LGALS1, MS4A4A, FUCA1, AMDHD2, CTTN, HEPH, FCGR2B, HOXC6, MFHAS1, SAMD4A, CTSK, RNASE1, SQOR, RAD23B, CLEC2B, RNASE6, PRKACB, AREG, MYLK, ANXA4, NKX3-1,
IGFBP2, HEXB, PHKG2, TUBA1A, DCN, C1RL, CD99, FST, FABP1, ADA, ADIRF, TSPAN4, DMAC2L, CAVIN2, F2RL1, ADH1B, COLEC12, SGK1, TSPAN31, JCHAIN, TLR4, CPQ, SOD2, SPINK1, CLDN7,
PDLIM2, VCAM1, CARHSP1, ALDOB, KCTD12, DCXR, TSPAN6, MFAP5, CEACAM5, RAMP1, NTAN1, SELENOP, IRF6, TCF4, HHEX, UGT2B17, CD44, PALLD, PAWR, SERPINB5, SLC26A3, GSTT1, PBK, AKR1A1, TM4SF4,
FABP4, H1-10, CCL20, EFHD2, POF1B, ADORA3, CXCL6, SSX1, P4HTM, STAP2, CLEC10A, ZKSCAN1, DLST, SREBF1, GCHFR, MZB1, AKR1C1, PLEKHJ1, IL18, GASK1B, DCK, KDM3A, ID1, LRFN3, STAT3,
MLF1, MYO5C, GAS6, ARL4A, PON3, MUC2, PLAT, TOM1L1, TSPAN1, ITGA6, ASB9, RNASET2, ADGRG6, VSIG4, VAMP8, CSRP3, LGALS4, IARS2, CHST15, CDH13, MAN2A1, RHOH, LUM, TAGLN2, DDIT4,
CPS1, FEZ1, DCAF10, G6PD, JAM3, CAPG, TCEA2, SDC2, PLPP3, TCF21, CLCA2, MRPS16, ALDOC, CHPT1, TP53TG1, COL14A1, FMO5, MYH11, CYP4F11, HTRA2, AKAP8L, TM9SF3, ZNF768, UGT2B28, SRPX,
POLR2I, CERS2, VEZF1, TRAF4, MSL1, ZC3H12A, HLTF, NUPR1, ZG16, NDUFS7, LCK, SLC50A1, RNF167, LY86, CTSS, SIAH2, FCGBP, NSMF, CRK, THBS2, RAC3, LY96, PSMD3, FIS1

Decreased expression (250):
SNAP25 LSM5 COQ8A ZNF586 E2F2 IGFBP5 PFKFB3 VTCN1 G0S2 CYCS HMOX1 HSPA1A LGALS3 PPP1R1A MT1X ACSL1 ADCY1 ERBB3 KDM5D ADM PROM1 ARID4A PEG10 S100B H2BC5
FOLR1 GGCT MT1E CADM1 PODXL MT1G EIF1AY SCGB1D2 FNDC3B NVL DDX42 SPP1 NEFH CST7 CEMIP2 PHLDA1 IL1RN TMPRSS4 CD93 MT1HL1 LYST SERPINA1 CRISP3 HMGN3 MT1H
UCHL1 TFPI2 TPPP3 SCGB2A1 PDZD2 GARS1 PPM1H MTARC1 EGFL6 SERPINH1 CNOT4 SERPINB8 SERPINB2 NR4A2 CCR7 ATP1A2 MT1F AZU1 CSRP2 MMP9 VEGFA SEC61B CST6 ST3GAL6 DHDDS
PUM3 RBM34 ATP1B3 MEIS2 CCNB2 CKM LCP1 ESRRG THBD LRRN3 CDC20 RET RGCC MT2A CDHR1 SFRP1 MLLT11 VSNL1 MEN1 NRIP3 LANCL2 ATF3 FAM149A GALNT2 ASRGL1
FOCAD TNNC1 AQP3 UPF2 EPHB2 CLCN4 TADA2A KIF1A UCP2 NFIB AUTS2 ITPKB VTN WARS1 STX18 TBC1D16 BAG3 RALB SOS1 ELANE TIMM8B CDH1 TXN SLC30A1 KRT14
CREB3L2 H2AC6 HACD2 DNAJA1 OVGP1 TENT5A PLCB4 CHMP4A LRP2 OXA1L MFSD12 CS EGR1 BCAT1 ANKRD11 RCAN1 NPY C14orf132 FRS2 CLDN10 MFSD1 TIMP4 CCT6A HMGA2 MAP1A
PPP2R1B BBOX1 COBL CLEC5A LXN STK10 SRPRA PIK3R3 ZFAND5 RGS16 RGS3 SV2B PLIN2 COL5A2 TSPYL5 RUNX3 PKM KDM5A XCL1 AGT VLDLR FSCN1 TAX1BP1 XPO7 LRRFIP1
DTX4 WWC3 PLXNA2 CBX5 ASS1 KCNK3 APBB2 GAB2 SEC61G GALNS ARHGAP32 TLN2 NCAPD3 ARL6IP5 IL2RG CLASP1 SNHG14 SLC7A5 LOX SEC14L1 JARID2 TUBA4A PRTN3 NMNAT2 HSPA5
EPHX1 TAOK3 OLFM1 SH3YL1 PSMB5 MDN1 PTDSS1 RBM15 PGBD5 WFDC2 RGS4 INA ATP2B2 SLC4A1 CASP2 APOBEC3B RPH3A MCTP2 LGR5 POLR2D ARHGAP21 PARP6 UBR4 CD96 ADAM12
ZNF331 PTN PNN ARMCX3 ATP6V1A FHL2 GABARAPL1 FGF14 SRD5A1 GDF3 DYSF KBTBD11 TACSTD2 ABHD6 TPX2 ATP6V1D PAK1IP1 TIMM17A USP13 RANBP6 ANKS1A NFX1 MICAL2 CEACAM1 MNDA

Set: PIK3CA
phosphatidylinositol-4,5-bisphosphate 3-kinase, catalytic subunit alpha. Phosphatidylinositol 3-kinase is composed of an 85 kDa regulatory subunit and a 110 kDa catalytic subunit. The protein encoded by this gene represents the catalytic subunit, which uses ATP to phosphorylate PtdIns, PtdIns4P and PtdIns(4,5)P2. This gene has been found to be oncogenic and has been implicated in cervical cancers. [provided by RefSeq, Jul 2008] (NCBI Entrez Gene Database, 5290)
Link: https://ncbi.nlm.nih.gov/gene/5290
